Large-Scale Hdacs Option Shh GSE129512 1
Mus musculus, Enrichr library RNAseq Automatic GEO Signatures Mouse

Study: GSE129512
Set type: genes differentially expressed between conditions of a GEO RNA-seq study

Up-regulated or higher (250):
Gdf11 Gpr4 Slc25a29 Efna3 Irgq Adam15 Klhdc8b Pwwp2b AI464131 Tcf7 Rassf8 Swap70 Ndrg4 Hk1 Nog 6430548M08Rik Adra2a Usp2 Spsb2 Ppm1l Ankrd34b Adam9 Lrp10 Arhgap23 Hmgcl
Lgmn Hcn2 Micall2 Nherf1 Plat Ccno Efnb1 MARC2 Rhpn2 D430019H16Rik Gpr157 Peds1 Abca5 S1pr2 Kcnk3 Cln8 Kcnj4 Inka1 Pi4k2b Wdr47 Mindy2 Dpm1 Bahd1 Htra1 Zc3h12a
Mtfp1 Ero1b Stom Fzd4 Mark4 Them6 Ccdc184 Itpka Lhx4 Creb3l2 Elovl3 Nkiras1 Stbd1 Trim62 Cyld Hes7 Neurog2 Ptpn3 Plag1 Extl1 Plekhf1 Pcdh1 Fgf8 Wipi1 Edem3
Ern1 Aplf Dlk2 1700003E16Rik Reep6 Nkx1-2 Efna4 Coro1a Vat1 Gm2011 Idnk Ptger4 Bdnf St6galnac4 Zbtb7b Slc45a3 Gch1 Casz1 Adra2b Nipal1 Wnt7a Erbb3 Ascl2 Rnd1 Aph1c
Ppm1k Pitx3 Mcam Cpeb3 Mtm1 Dlx2 Dact3 Mfsd12 Csrnp1 BC022687 Sema6c Gpr3 Lamc1 Fam222a Vasp Rarg Nod1 Paqr3 Zbtb46 Nudt22 Csdc2 Ldlrap1 Rgs9bp Camk2n1 Cdc42ep2
Bace1 Rhobtb2 Slco4a1 B4gat1 Tmem86a Dok4 Fbxo25 Chst1 Ache Lactb Tuba4a Nol4l Map3k9 Cpt1a Os9 Creb3l1 Zfp715 Fkbp14 Tcp11l2 Sema6b Arid3a Nfkbie Fchsd1 Nr4a3 Pdgfb
Usp53 Pgpep1 St3gal1 Klrg2 Zfp949 Tent5c Tmem53 Gdf6 Fstl3 Txndc16 Jag2 Pomgnt2 Rasgrp2 Ccdc87 Hrh1 Msx2 Asb1 Bmf Lurap1 Kdelr3 Lrrc38 Pex26 Usp35 Wnt9a Icam1
Camkk1 Pard6b Tdrp Gpr155 Eif2ak3 Mknk1 Nprl2 Lrrc75a Cd248 Tex2 Napepld Spire2 Hid1 Rita1 1810010H24Rik Rab3a Eeig1 Tapbp Pou4f2 Cfap418 Elmod3 Dffa Ahr Kcnc3 Rwdd2a
Rnasek Tmed8 Pcdh8 Insig2 Lgals8 Cpeb4 Rnase4 Msrb1 Card19 Mpp2 S1pr1 Wnt11 Tent5b Slc12a9 Ankrd34a Zdhhc9 Gdpgp1 Tmem151a Hrh3 Spata2l Rab11fip1 Tnfrsf1a Acap3 Tead3 Agtrap
Slc25a44 Atosb Ctsd Golga7b Kremen1 Sptlc2 Lin28a Lrrc3 Bik Pim2 Vgf Peli3 Slc8b1 Nhsl3 Rragd Gata2 Tmem50b Abtb1 Gnaz Mafa 5031439G07Rik Grn Nrtn Rab20 Casp9

Down-regulated or lower (250):
Mindy4, Tfap4, Dis3l, Bcl7b, Ecd, Id2, Prr18, Zfp628, Sh3bp2, Zfp280d, Efs, Zzz3, Suv39h2, Nmnat1, Zfp111, Csde1, Spag7, Rab23, Toe1, Sp3, Ints12, Mapk6, Rnf168, Zfp644, Rcc1l,
Gosr1, Nrde2, Lpar6, Gsr, Larp7, Zfp532, Rpp38, Brpf3, Tyw5, Fxn, Opa3, Trmo, Cenps, Tk1, Barhl1, Zfp341, Atf1, 1700030K09Rik, Pak4, Kansl1, Zbtb45, Atf4, Kat5, Zfp422, Naif1,
Zfp1, Tcerg1, Timeless, Nbn, Cited2, Lgalsl, Cpsf2, Pole4, Kat14, Cnot9, Isy1, Zbtb38, Mgme1, Traf2, Srek1, Tmpo, Rbbp8, Cdca7, Smg5, Borcs7, Marcks, Fbxl3, Gm6166, Btbd6, Hif1a,
Chmp3, Lin9, Il23a, Angel2, Srcap, Kat2a, Ints14, Clspn, Cipc, Smg9, Fam181b, Coil, Cnot3, Hnrnpu, Bend3, Nelfa, Zbtb1, Msantd3, Map4k5, Kat6b, Rnd3, Btbd3, Socs4, Btbd17, Dna2,
Cwc22, Actr8, Mrps35, Kansl1l, Ing5, Txlna, Sp1, Pdf, Bhlhe22, Crcp, Pogz, Nras, Ints7, Nudt1, Mlst8, Vps51, Nucks1, Map2k7, Dhx30, Pygo1, Ctps1, Mat2a, Atoh1, Zfp637, Atxn7l2,
Sp2, Hnrnpm, Gtf3c5, Shld1, Tarbp2, Rbm10, Gtf3c3, Olig3, Zfx, Rwdd2b, Ctcf, Zfp866, Ptpn2, Dcakd, Rasa2, Cbx5, Wdr43, Armc5, Gtf3c6, Prps1l3, Ywhah, Kmt5b, Fabp5, Lysmd2, Pym1,
Ercc6l, Poglut3, Zc3hav1l, Exosc10, Ripply1, Hnrnpl, Qrsl1, Hmgxb4, Lancl2, Flrt2, Yeats4, Mllt11, Zfp24, Zfp619, Smarcad1, Gm10762, Rmp64, Fignl1, Nfyc, Glt1d1, Nrf1, Nudt15, Cox10, Me2, Srsf4,
Iws1, Creb1, Prmt3, Sox1, Upf3a, Pole2, Ctbp1, Sephs1, Tspan2, Adamts4, Smarcb1, Epc2, Zbed3, Actl6a, Zscan25, Plk4, Rprd2, Rcbtb1, Jpt2, Rmp24, Kdm8, Gmeb2, Smad2, Snx9, Polr2m,
Mbd3, Gemin4, Pprc1, Abl2, Smim10l1, Coa7, Trim59, Mtrr, Ccnd1, Nhlh2, Btbd19, Map1s, Fiz1, 2310061I04Rik, Bclaf1, Pus3, Mcm3ap, Tdrd3, Dennd6a, Zfp146, Zfp433, Ube2d-ps, Prmt6, Zfp74, Mex3b,
Rcor2, Tmem17, Ccne2, Tead2, Ier5, Nhlrc2, Lsm12, Naa16, Txnl4b, Insm1, Gabpb2, Cnot2, Epc1, Exosc3, Zfp143, Nucleolin, Zrsr2, Fkrp, Zfp788, Sall2, Zfyve9, Seh1l, Adnp, Rcbtb2, Ccnj
